Perturbed factor: FUBP3 (DataSet_04_011)
Organism: Homo sapiens
Source: KnockTF
Method: differential expression after knockdown or knockout of a transcription factor or cofactor; direction is not given

Most changed genes, in the source's order (500):
KLHDC7B, CD274, FA2H, PI16, CELP, GRM7, LRAT, FBLIM1, SLC13A5, RASSF8, GIMAP6, SEMA3E, RSPO4, SLFN11, DTNA, ESRP1, PROX1, IL7R, DTX4, CSTA, TLR1, ZNF660, COL20A1, MIA, TNNC1,
MCHR1, PLA2G4C, PLCD4, GNAT2, XCL1, HR, ZNF556, SIRPB2, IL17D, TNFRSF9, CYTIP, SMAD1, DZIP1L, RPGRIP1, FSCN3, SATB1, LINC02145, HES2, FSTL4, DGKG, BATF, FMO4, RPPH1, ENDOU, CYGB,
ARHGEF17, SCNN1A, ERMN, IGFL2, CDHR2, PDE4D, COLQ, FAM66C, EPB41L4A, FGR, GATA3, ATP10D, NCAM1, SPATA13, ATP8A1, YBX2, FGFR1, SNORA71C, EML6, SLC9A7, PDGFRB, UPK1B, PLEKHA6, ANK2, XIRP2,
GPR132, TMEM125, ZNF781, SLC24A2, GGN, PLA2G4D, ADCY1, NTS, PLEK, CRIM1, BMP6, TSPAN18, WDR88, ZAR1, GABRG2, HBB, ADAM22, CYTH4, LRRC24, CDK5R2, MATCAP2, SLC6A4, TEKT5, TGM5, IRS1,
TPPP2, EMILIN1, ZNF534, CD79B, RUNX3, ANO2, NGEF, PLXNA2, FER1L4, RPH3A, KCNK6, ZNF516, KLHL4, ESRP2, HOXC13, OIT3, MARVELD3, DPYS, CTLA4, WDR72, GSDMA, KCNK7, MYO1H, LYNX1, CACNB4,
NUDT11, PLPP4, NOX5, H2AB1, NCR3, SCUBE2, CFHR3, DBIL5P, NECAB2, ZAP70, ZSWIM5, NPW, KCTD17, LSP1, KLHL10, ACOT2, CH25H, HSPA12A, EYS, FGD5, ADHFE1, KRT13, ARAP2, GJC2, CHN1,
RBMXL2, ARMC9, ENTPD8, DPEP1, ABCC6, FXYD7, GTF2IRD2, VCAN, GPR174, GARIN2, C1orf220, GNGT1, DNAI4, EPHA2, ANO1, ZNF418, HOXC10, NPM2, CHI3L2, AKAP3, KLK10, TNS3, HHIPL2, FAM171B, SH3RF1,
BTNL3, GPR183, KCND2, SCAMP5, DNAAF19, DDX11L9, CYP21A2, TMEM200B, NAPSB, STAT4, C4orf36, GIMAP2, CHRNA10, TRIM15, LOC100130950, TNFRSF4, ABCC6P2, LRFN3, ACTA1, DOCK5, TMSB15B, TMPRSS3, SAMD14, LINC03040, CUBN,
DPYSL4, ATP8B4, ADAMTS10, HVCN1, CAMK2B, EYA1, SULT2A1, CACNG7, SPOCK2, BST1, MYCT1, TSHZ3, SOX4, FBP2, MYOF, TMPRSS15, SH3RF2, SLC5A11, ANTXR1, ZNF439, MMRN2, ALOXE3, MAP7D2, ZNF793, DDO,
C1orf141, ZDBF2, KRT42P, CD302, PKD1L3, SIK1, PRUNE2, C7orf25, FCGR1BP, GUCY1B2, SPATA21, TP53TG3B, TCF24, MFNG, SPAG17, WFS1, ZNF546, TPRN, KLRC4, TIE1, SLC22A15, FOSL2, SH3D19, GLRA3, ANKAR,
CIDEC, AFP, ABCC13, LOXL2, RIPK3, FUBP3, MMP25, PDZD4, CYP2D6, SARDH, ITGA10, UCN2, SLC5A12, GABRB1, MZB1, COL24A1, ISX, TRIM61, S100A14, LOC100129550, LYPD4, WWTR1, PCBP3, ABCC3, GBX2,
IL13RA2, BFSP1, EPHB2, IGF2, DGCR5, PLSCR2, BMP10, NTN5, TM4SF1, CHN2, CAMK2A, EBI3, THBS4, EDA2R, RFTN1, LARGE1, N4BP2L1, CACNA1B, A2M, PCDHGB6, RASL10B, SYCE1L, ABR, TSPAN15, CPNE9,
ZNF362, MUSTN1, SLC7A7, DDAH1, SAMD3, DPY19L2P3, SSX2, ZNF233, COPZ2, ABCC2, TRIM22, MYBPC3, XKR6, SPATA31J1, EGF, RNASE4, CEND1, CAV1, TCEAL7, HLA-B, STRA6, CNTD1, MATN3, SORL1, ROPN1L,
ZP1, AFAP1L1, OR2T12, OR6A2, TMPRSS11B, OR1F2P, COL5A2, FAM86B2, ZNF790, RUNX1T1, SPEF2, RPH3AL, NEFM, SLC16A6, SLC16A10, PLPP5, ABI3BP, STOX1, ATP9A, RAPGEF4, MCF2, CRISPLD2, BAIAP2L2, GDF1, ADAP2,
TLR5, XAGE1B, SHD, ZNF385D, JAM2, GAB4, KBTBD8, RUNDC3A, GAP43, CTSE, SERPINB5, CCDC146, CES4A, SIGLEC14, FCER1G, GPR19, PLEKHB1, IQSEC3, BEGAIN, CD101, C1orf56, MLLT3, SLC23A1, KRTCAP3, PPIL6,
ATP4A, TFAP2A, DRC10, IFITM4P, CYP2E1, CEACAM21, IKZF2, TRAF1, RASGRF1, CREB3L3, CADPS2, MYBPC2, NRCAM, MEFV, PITX3, CCL2, NRXN2, FRMD4B, OPRD1, AMPD1, ABCC11, RAB9B, BMP2, MMP24, HCST,
SH3BP4, XAF1, MATN2, HSPA12B, MTUS2, ANO3, DSC3, DAB2IP, AHSG, ADAMTS16, DCDC2, GJA1, FBXO36, DISC1, GPR155, NUAK2, IL15, EGFLAM, CDC42EP5, COL8A2, CSPG4, CMKLR1, UBE2C, ZNF223, AMBN,
ABCA13, ALX1, S1PR5, UNC5C, NEB, LRIT3, CCDC30, ALG1L1P, HSH2D, ZFP28, ZNF763, ZNF667, ZNF568, ABCA4, CD3E, POU5F1, ATAD3C, PLCXD2, TEX13A, FCGBP, NBL1, RHOBTB2, APOLD1, SPACDR, PAK6,
MAP1LC3A, PHYHD1, SPRR2F, CAPN11, PRKCE, HIC1, ZNF560, IFFO2, LY96, CASP4, MAP4K1, NEU4, CPA2, AKT3, EPS8, LRRTM1, PDE1A, SYT15, LRRC32, NLRC5, MYO1A, TIGD4, LOC100128164, MYH3, ADORA2A,
PPP1R13B, SLC29A4, CELF6, PNOC, IL12A, DOCK10, SLFN13, ICOSLG, KCNE1, AKR1B10, FAM138B, SSX2B, DPY19L2P2, VEPH1, ZGLP1, CROCCP3, IGDCC4, SLAMF6, ARMC3, OR2AG2, HUS1B, CAPS2, CELA2B, TAPBPL, PKD2
